# relapsing-remitting multiple sclerosis DOID-2378 human GSE16461 sample 879

Organism: Homo sapiens
Source: Enrichr library Disease Perturbations from GEO
Set type: genes differentially expressed in disease samples or models against controls
Resource: http://www.ncbi.nlm.nih.gov/geo/

Up-regulated or higher (241):
ADGRE5, ANXA7, ARHGDIB, ARPC3, ARRDC2, ARRDC3, ATF4, ATP2B1-AS1, ATP5F1C, ATP5F1E, ATP5ME, ATP5MG, ATP5MJ, ATP5MK, ATP5PB, ATP5PO, ATP6V1F, B2M, BCAS2, BEX3, BTF3, BTG2, C16orf54, CARD16, CCL2,
CCL3, CCL4, CCNG1, CCNH, CCR5, CD3D, CD52, CFAP20, CHCHD2, CMBL, COMMD6, COPS2, COX5B, COX6B1, COX6C, COX7A2, COX7C, COXFA4, CTSL, CXCL1, CXCL3, CXCR4, DAD1, DUSP1, DUSP2,
DYNLT3, EEF1A1, EEF1B2, EIF3E, EIF3L, ERP29, ETS1, EVI2A, EVI2B, FAU, FBL, FOS, FOSB, FTH1P5, FUT8-AS1, G0S2, GABARAPL1, GAPDH, GATA3, GMFG, GPR18, GPR183, GPX1, GTF2H3, HIF1A,
HINT1, HK2, HLA-C, HMGB1, HNRNPA1L2, HNRNPH1, HSD17B11, HSPA8, IER5, IFI30, IFITM1, IL7R, ITM2A, ITM2B, JUNB, JUND, KLF10, KLF6, KLRB1, LDHA, LDHB, LEPROTL1, LINC00092, LINC00520, LMNA,
LOC100287628, LOC728825, MIR1244-3, MORF4, MORF4L1, MSN, MT-ATP6, MT-ND4, MYADM, MYL12B, MYL6, NACA, NACA4P, NBPF9, NDEL1, NDUFA1, NDUFAF7, NDUFB1, NDUFB11, NDUFS5, NME1-NME2, NPM1, NSA2, ODC1, OST4,
PCBP1, PF4, PFDN5, PGF, PHB2, PIM1, PLIN2, POMP, PPA1, PPBP, PPIA, PSMB4, PTMAP5, PTP4A2, PTPRC, RGCC, RGS1, RGS18, RGS2, RNF11, RNF139, RPL10A, RPL12, RPL15, RPL17,
RPL21, RPL22, RPL22L1, RPL23, RPL23A, RPL24, RPL27, RPL29, RPL3, RPL31, RPL32, RPL34, RPL35A, RPL36A, RPL37, RPL38, RPL4, RPL41, RPL5, RPL6, RPL7, RPL7A, RPL8, RPLP0, RPLP0P6,
RPLP1, RPS11, RPS12, RPS14, RPS14P3, RPS15A, RPS16, RPS17, RPS19, RPS20, RPS21, RPS23, RPS24, RPS25, RPS27, RPS29, RPS3A, RPS4Y1, RPS5, RPS7, RPS8, RPSA, RSL24D1, S100A4, SBDS,
SEC61G, SELENOK, SERPINB2, SLC25A5, SLC2A3, SMAD7, SNHG1, SNHG29, SNHG5, SNHG6, SNRPD2, SNRPG, SQOR, SUB1, TAMALIN, TIMP1, TIPARP, TMA7, TMEM123, TMEM258, TMSB4X, TNFAIP3, TOB1, TOMM7, TPT1,
TRAT1, TSC22D3, TUBA1A, TUBA1C, TUBA4A, TUBB1, UBA2, UQCRB, UXT, YIPF5, YPEL5, YWHAQ, ZC3H12D, ZFAS1, ZFP36, ZNF611

Down-regulated or lower (359):
ITGAL, DDX21, EIF3F, RIC8A, DENND5A, ATP1B3, SH2B3, GPCPD1, HSPD1, SRSF6, USP16, PDCD4, STX11, COX4I1, KLF4, APOBEC3A, ZC3HAV1, NFKBIA, PFKFB3, RASSF5, CCNI, HNRNPK, CDR2, NBPF10, HSPB1,
SNX9, NFKBIZ, PPP4R3A, PRR11, YWHAZ, RPL36, TENT4A, RGPD5, IRF1, BAG3, HERC5, TOP1, PLEK, CRY1, HSPA1B, FTL, RGPD8, FAM177A1, EML4, UBALD2, IL6ST, TCERG1, CRTC3, ADAR, USP9X,
SERTAD2, LOC100996255, DNAJA1, CD14, MRPL18, DNAJA4, LOC100289333, RPL27A, SCAF8, RNF19A, FCN1, PLCD1, CYTH1, NONO, RPS26, PTTG1IP, CEMIP2, CUL3, HLA-G, DYNLT1, HSPA6, F8A1, IL10RA, FTH1, FLNA,
RPL11, ADA2, TP53INP2, RELA, EGR1, NAMPT, OTUD1, NOP53, IRS2, IL32, ZFAND2A, RNF125, JARID2, OSBPL8, PPP1R15B, TAF7, CLUHP3, SOD2, SERINC1, MAPK6, HLA-DRA, ABCA1, PSMC5, HSPA5, NOTCH2NLA,
TSG101, ICAM1, MIR155HG, POM121C, TSPYL4, RAC1, PNP, RYBP, NR3C1, CD55, GPR132, KANSL2, RB1CC1, MYH9, DDX5, RPS13, FOXO1, HBP1, GOLGA8A, RPL18AP3, MXI1, TP53BP2, SATB1, UBC, VIM,
ZFPM1, NPIPB3, GNAS, KLHL21, SCML2, ATP2B1, RPL9, MAP1LC3B, OASL, HLA-DRB1, CD83, LAPTM5, ABHD17A, JMY, KDM3A, CDK17, EIF4H, SETD1B, ITGB2, METRNL, WHAMM, ELF1, CTSS, LOC100190986, NR1D2,
YME1L1, MYD88, S100A9, DNAJB1, SLC25A6, HLA-DRB5, IL2RB, SMA4, BCL11B, PNRC1, BIRC2, PSMD6-AS2, PPIF, SOD1, CHD1, YBX1, PTGES3, AHR, MYO1G, RPS15, ATXN7, IFIT3, RPS18, PRKY, TACC3,
MAML1, NR4A1, EIF1, HSP90AB1, MT-ND2, KDM7A, NR4A3, NINJ1, SRSF5, EREG, DNAJB11, CRYBG1, RPLP2, MT-CO1, RPL13AP6, SPG21, BHLHE40, ACTB, CLK1, HLA-DQA1, NPIPB5, TENT4B, SH3BGRL3, WDR82, AQP9,
NXF1, STAT3, MT1HL1, RANBP2, DEDD2, SLC12A7, IRF9, UBE4A, SNRPB, TNIP2, ABLIM1, EEF2, OXSR1, PIP4P1, DOK2, ARPC1B, PLAUR, CXCL8, MKNK2, PABPC3, VIPR2, YTHDF1, TKT, BRD9, FOSL2,
PKD1P1, SYAP1, PSAP, RHBDD2, PRKCH, GADD45A, SEC16A, PABPC1, PABPC4, PMAIP1, ACSL1, MIR23AHG, RNF149, TRIM22, SLC7A5, TGFBR3, TNF, RILPL2, DUSP4, PLP2, IL1B, HBB, LOC399491, HSPA1A, HSP90AA1,
H3-3B, KAT6A, CD37, CNOT6L, MAP3K8, DCAF6, UBA52, CBX4, KMT2E, CCL20, TMSB10, MT-CO2, C1D, PPT1, IMP4, FOXP1, PIM2, POLR3E, S100A8, ZNF331, RBM5, BATF, AUP1, TGFBR2, IL4R,
CCR7, MRFAP1, NFKB1, ADM, JOSD1, IFNG, JMJD1C, RASGRP1, SUSD6, P2RY8, U2AF1, NEAT1, EIF4A3, YWHAB, MTCH1, MAFF, TCF7, DNTTIP2, HMGN2, COTL1, HLA-A, RPS2, MAFB, NPIPA1, PFN1,
IRF7, GCH1, HECA, CEBPD, OS9, RPS6KB1, ACTG1, DDIT3, RUNX3, HCAR3, ETV3, RAB1A, SLC25A3, BCL6, PDE4B, HSPH1, IL6, ATOSA, DUSP6, HSPE1, IFIT2, CDC37, ZFP36L2, PRPF8, CXCL2,
LCP1, PIK3IP1, NBPF14, LYZ, HNRNPA2B1, GOLGA8B, RASA3, PUF60, NSRP1, ARID5A, MX1, TMEM135, HBA1, HSCB, PPP1R16B, PNPLA8, BRD1, HERPUD1, LOC100289079, OXA1L, FYN, CERK, DGKD, PPP1R15A, TOE1,
LINC01002, SRPRA, PI4KAP1, CFL1, USP36, NR4A2, RPL39, USP3, UHRF2

Study: GSE16461
